Gene set: CPC014 HCC515 6H-BRD-K50140147-10.0
Species: Homo sapiens
Database: Enrichr library LINCS L1000 Chem Pert
Set type: genes differentially expressed after treatment with a drug or compound
Resource: https://clue.io/

Up-regulated or higher (85):
- AAGAB (alpha and gamma adaptin binding protein)
- ABI2 (abl interactor 2)
- ABI3BP (ABI family member 3 binding protein)
- ACAA2 (acetyl-CoA acyltransferase 2)
- ADCYAP1 (adenylate cyclase activating polypeptide 1)
- ADGRG1 (adhesion G protein-coupled receptor G1)
- ADRA1A (adrenoceptor alpha 1A)
- ANKRD12 (ankyrin repeat domain 12)
- API5 (apoptosis inhibitor 5)
- APOBEC3B (apolipoprotein B mRNA editing enzyme catalytic subunit 3B)
- ARID5B (AT-rich interaction domain 5B)
- ATOSB (atos homolog B)
- BRD3OS (BRD3 opposite strand)
- C5 (complement C5)
- CA12 (carbonic anhydrase 12)
- CALD1 (caldesmon 1)
- CAPN10 (calpain 10)
- CASKIN2 (CASK interacting protein 2)
- CBLL1 (Cbl proto-oncogene like 1)
- CCL25 (C-C motif chemokine ligand 25)
- CCNA2 (cyclin A2)
- CCND2 (cyclin D2)
- CD81 (CD81 molecule)
- CFH (complement factor H)
- CLCNKB (chloride voltage-gated channel Kb)
- CLN3 (CLN3 lysosomal/endosomal transmembrane protein, battenin)
- CLPX (caseinolytic mitochondrial matrix peptidase chaperone subunit X)
- CPLX2 (complexin 2)
- CYP1A2 (cytochrome P450 family 1 subfamily A member 2)
- CYP2R1 (cytochrome P450 family 2 subfamily R member 1)
- DEFB1 (defensin beta 1)
- DLGAP4 (DLG associated protein 4)
- DPM2 (dolichyl-phosphate mannosyltransferase subunit 2, regulatory)
- DTL (denticleless E3 ubiquitin protein ligase adapter)
- DUSP3 (dual specificity phosphatase 3)
- EDA (ectodysplasin A)
- EI24 (EI24 autophagy associated transmembrane protein)
- ELP4 (elongator acetyltransferase complex subunit 4)
- EP300 (EP300 lysine acetyltransferase)
- ERGIC3 (ERGIC and golgi 3)
- FBXL12 (F-box and leucine rich repeat protein 12)
- FBXO24 (F-box protein 24)
- FERMT2 (FERM domain containing kindlin 2)
- FRZB (frizzled related protein)
- FZD2 (frizzled class receptor 2)
- GLRX (glutaredoxin)
- GNG5 (G protein subunit gamma 5)
- HIGD1B (HIG1 hypoxia inducible domain family member 1B)
- HIGD2A (HIG1 hypoxia inducible domain family member 2A)
- HSPG2 (heparan sulfate proteoglycan 2)
- HUS1 (HUS1 checkpoint clamp component)
- IRS4 (insulin receptor substrate 4)
- ITCH (itchy E3 ubiquitin protein ligase)
- ITGA2B (integrin subunit alpha 2b)
- ITGA4 (integrin subunit alpha 4)
- ITGB4 (integrin subunit beta 4)
- KCND3 (potassium voltage-gated channel subfamily D member 3)
- KIF17 (kinesin family member 17)
- KLK8 (kallikrein related peptidase 8)
- LHCGR (luteinizing hormone/choriogonadotropin receptor)
- MAB21L1 (mab-21 like 1)
- MAP2K2 (mitogen-activated protein kinase kinase 2)
- MARS1 (methionyl-tRNA synthetase 1)
- MEIS3P1 (Meis homeobox 3 pseudogene 1)
- MTMR7 (myotubularin related protein 7)
- NAXD (NAD(P)HX dehydratase)
- NCR3 (natural cytotoxicity triggering receptor 3)
- NRXN2 (neurexin 2)
- OAT (ornithine aminotransferase)
- OSM (oncostatin M)
- PIGF (phosphatidylinositol glycan anchor biosynthesis class F)
- PNP (purine nucleoside phosphorylase)
- PTGDR (prostaglandin D2 receptor)
- RTN3 (reticulon 3)
- SHTN1 (shootin 1)
- TAPBPL (TAP binding protein like)
- TAX1BP1 (Tax1 binding protein 1)
- TCF12 (transcription factor 12)
- TCP10L3 (t-complex 10 like 3 (pseudogene))
- TCP11L1 (t-complex 11 like 1)
- TMEM97 (transmembrane protein 97)
- TNFRSF11B (TNF receptor superfamily member 11b)
- VIPAS39 (VPS33B interacting protein, apical-basolateral polarity regulator, spe-39 homolog)
- ZNF329 (zinc finger protein 329)
- ZSWIM8 (zinc finger SWIM-type containing 8)

Down-regulated or lower (63):
- VPS28 (VPS28 subunit of ESCRT-I)
- AKR1C1 (aldo-keto reductase family 1 member C1)
- SGF29 (SAGA complex associated factor 29)
- TXNL4B (thioredoxin like 4B)
- AP5S1 (adaptor related protein complex 5 subunit sigma 1)
- H3C11 (H3 clustered histone 11)
- GLUD2 (glutamate dehydrogenase 2)
- KDELR2 (KDEL endoplasmic reticulum protein retention receptor 2)
- CASP10 (caspase 10)
- ADAMTS7 (ADAM metallopeptidase with thrombospondin type 1 motif 7)
- STAT5B (signal transducer and activator of transcription 5B)
- GPAA1 (glycosylphosphatidylinositol anchor attachment 1)
- GRN (granulin precursor)
- CHD8 (chromodomain helicase DNA binding protein 8)
- STK25 (serine/threonine kinase 25)
- DST (dystonin)
- HDAC6 (histone deacetylase 6)
- EGR4 (early growth response 4)
- FDFT1 (farnesyl-diphosphate farnesyltransferase 1)
- ARF1 (ARF GTPase 1)
- IPO13 (importin 13)
- AK2 (adenylate kinase 2)
- C10orf95 (chromosome 10 open reading frame 95)
- DICER1 (dicer 1, ribonuclease III)
- COL2A1 (collagen type II alpha 1 chain)
- FPGT (fucose-1-phosphate guanylyltransferase)
- ALPK3 (alpha kinase 3)
- AQP1 (aquaporin 1 (Colton blood group))
- LINC01565 (long independently transcribed non-coding RNA 1565)
- CD8B (CD8 subunit beta)
- EML4 (EMAP like 4)
- BIN1 (bridging integrator 1)
- SH3BP5 (SH3 domain binding protein 5)
- DAXX (death domain associated protein)
- ASMT (acetylserotonin O-methyltransferase)
- BLCAP (BLCAP apoptosis inducing factor)
- RAC2 (Rac family small GTPase 2)
- CCL22 (C-C motif chemokine ligand 22)
- CCL5 (C-C motif chemokine ligand 5)
- CLPP (caseinolytic mitochondrial matrix peptidase proteolytic subunit)
- ASPH (aspartate beta-hydroxylase)
- RXYLT1 (ribitol xylosyltransferase 1)
- HFE (homeostatic iron regulator)
- HLA-DMA (major histocompatibility complex, class II, DM alpha)
- NOLC1 (nucleolar and coiled-body phosphoprotein 1)
- ALX3 (ALX homeobox 3)
- CRYZ (crystallin zeta)
- CA4 (carbonic anhydrase 4)
- BLMH (bleomycin hydrolase)
- ACSBG1 (acyl-CoA synthetase bubblegum family member 1)
- CD69 (CD69 molecule)
- FAM153A (family with sequence similarity 153 member A)
- FAM149B1 (family with sequence similarity 149 member B1)
- ATOX1 (antioxidant 1 copper chaperone)
- HNRNPH2 (heterogeneous nuclear ribonucleoprotein H2)
- ATP2C1 (ATPase secretory pathway Ca2+ transporting 1)
- EIF4EBP1 (eukaryotic translation initiation factor 4E binding protein 1)
- EHMT1 (euchromatic histone lysine methyltransferase 1)
- HNRNPH3 (heterogeneous nuclear ribonucleoprotein H3)
- GATA3 (GATA binding protein 3)
- NRAS (NRAS proto-oncogene, GTPase)
- CAMK1G (calcium/calmodulin dependent protein kinase IG)
- GOLGA7 (golgin A7)
